Organism: Homo sapiens
Source: Enrichr library Proteomics Drug Atlas 2023
Set type: proteins whose abundance changes after treatment with a compound
Resource: https://www.nature.com/articles/s41587-022-01539-0

Up-regulated or higher (148):
- HDAC7 (histone deacetylase 7)
- OBSL1 (obscurin like cytoskeletal adaptor 1)
- JMJD4 (jumonji domain containing 4)
- ZKSCAN2 (zinc finger with KRAB and SCAN domains 2)
- N4BP3 (NEDD4 binding protein 3)
- NUDT16 (nudix hydrolase 16)
- EPN3 (epsin 3)
- SLC1A3 (solute carrier family 1 member 3)
- TVP23C (trans-golgi network vesicle protein 23 homolog C)
- DIXDC1 (DIX domain containing 1)
- TRPM7 (transient receptor potential cation channel subfamily M member 7)
- FEM1A (fem-1 homolog A)
- ALDH1A1 (aldehyde dehydrogenase 1 family member A1)
- PIGH (phosphatidylinositol glycan anchor biosynthesis class H)
- MAPK10 (mitogen-activated protein kinase 10)
- PDRG1 (p53 and DNA damage regulated 1)
- UBE2N (ubiquitin conjugating enzyme E2 N)
- PCBP3 (poly(rC) binding protein 3)
- SPECC1 (sperm antigen with calponin homology and coiled-coil domains 1)
- DMTF1 (cyclin D binding myb like transcription factor 1)
- MYNN (myoneurin)
- ATXN1 (ataxin 1)
- APBB1 (amyloid beta precursor protein binding family B member 1)
- TLE1 (TLE family member 1, transcriptional corepressor)
- POLR1D (RNA polymerase I and III subunit D)
- MANEAL (mannosidase endo-alpha like)
- PROS1 (protein S)
- NOL3 (nucleolar protein 3)
- TDG (thymine DNA glycosylase)
- MACC1 (MET transcriptional regulator MACC1)
- PRMT8 (protein arginine methyltransferase 8)
- LSM1 (LSM1 homolog, mRNA degradation associated)
- ANKRD39 (ankyrin repeat domain 39)
- CYP1A1 (cytochrome P450 family 1 subfamily A member 1)
- ZNF395 (zinc finger protein 395)
- H3-3A (H3.3 histone A)
- OSER1 (oxidative stress responsive serine rich 1)
- CSGALNACT2 (chondroitin sulfate N-acetylgalactosaminyltransferase 2)
- SP100 (SP100 nuclear body protein)
- UFC1 (ubiquitin-fold modifier conjugating enzyme 1)
- SINHCAF (SIN3-HDAC complex associated factor)
- PSMB2 (proteasome 20S subunit beta 2)
- KCNAB2 (potassium voltage-gated channel subfamily A regulatory beta subunit 2)
- TMEM106C (transmembrane protein 106C)
- UBE2NL (ubiquitin conjugating enzyme E2 N like (gene/pseudogene))
- FBXL8 (F-box and leucine rich repeat protein 8)
- ABCA7 (ATP binding cassette subfamily A member 7)
- PRR3 (proline rich 3)
- GPSM2 (G protein signaling modulator 2)
- SCAND1 (SCAN domain containing 1)
- TIMM13 (translocase of inner mitochondrial membrane 13)
- GPD1 (glycerol-3-phosphate dehydrogenase 1)
- RND3 (Rho family GTPase 3)
- PLEKHF1 (pleckstrin homology and FYVE domain containing 1)
- YAE1 (YAE1 maturation factor of ABCE1)
- ZNF354B (zinc finger protein 354B)
- UBE2C (ubiquitin conjugating enzyme E2 C)
- PFKFB1 (6-phosphofructo-2-kinase/fructose-2,6-biphosphatase 1)
- ATP6V1F (ATPase H+ transporting V1 subunit F)
- KMT2B (lysine methyltransferase 2B)
- BOLA1 (bolA family member 1)
- RAVER2 (ribonucleoprotein, PTB binding 2)
- NEDD8 (NEDD8 ubiquitin like modifier)
- DNMT3B (DNA methyltransferase 3 beta)
- GOT2 (glutamic-oxaloacetic transaminase 2)
- GTSF1 (gametocyte specific factor 1)
- CCN3 (cellular communication network factor 3)
- ST6GAL1 (ST6 beta-galactoside alpha-2,6-sialyltransferase 1)
- PUM1 (pumilio RNA binding family member 1)
- SMPD1 (sphingomyelin phosphodiesterase 1)
- SLC66A2 (solute carrier family 66 member 2)
- GTF3C6 (general transcription factor IIIC subunit 6)
- ZSCAN29 (zinc finger and SCAN domain containing 29)
- SMIM12 (small integral membrane protein 12)
- SOX4 (SRY-box transcription factor 4)
- FBXO34 (F-box protein 34)
- SLC4A3 (solute carrier family 4 member 3)
- METTL4 (methyltransferase 4, N6-adenosine)
- ALG8 (ALG8 alpha-1,3-glucosyltransferase)
- MIER2 (MIER family member 2)
- CBX3 (chromobox 3)
- ZNF428 (zinc finger protein 428)
- ZNF611 (zinc finger protein 611)
- ZNF669 (zinc finger protein 669)
- TRIM65 (tripartite motif containing 65)
- FAM162A (family with sequence similarity 162 member A)
- TPM2 (tropomyosin 2)
- CUEDC1 (CUE domain containing 1)
- UST (uronyl 2-sulfotransferase)
- KDM4C (lysine demethylase 4C)
- TIMM17A (translocase of inner mitochondrial membrane 17A)
- HNRNPK (heterogeneous nuclear ribonucleoprotein K)
- MCFD2 (multiple coagulation factor deficiency 2, ER cargo receptor complex subunit)
- SSNA1 (SS nuclear autoantigen 1)
- USP19 (ubiquitin specific peptidase 19)
- UQCR10 (ubiquinol-cytochrome c reductase, complex III subunit X)
- PSMC1 (proteasome 26S subunit, ATPase 1)
- NEMP2 (nuclear envelope integral membrane protein 2)
- CHCHD4 (coiled-coil-helix-coiled-coil-helix domain containing 4)
- SFXN5 (sideroflexin 5)
- FRRS1 (ferric chelate reductase 1)
- SERF2 (small EDRK-rich factor 2)
- DXO (decapping exoribonuclease)
- ENKD1 (enkurin domain containing 1)
- XRN2 (5'-3' exoribonuclease 2)
- BCL2L12 (BCL2 like 12)
- UBE2B (ubiquitin conjugating enzyme E2 B)
- NOLC1 (nucleolar and coiled-body phosphoprotein 1)
- ANP32E (acidic nuclear phosphoprotein 32 family member E)
- RPLP1 (ribosomal protein lateral stalk subunit P1)
- SLC37A1 (solute carrier family 37 member 1)
- ASF1B (anti-silencing function 1B histone chaperone)
- CDON (cell adhesion associated, oncogene regulated)
- TAF4B (TATA-box binding protein associated factor 4b)
- ZMAT3 (zinc finger matrin-type 3)
- LENG9 (leukocyte receptor cluster member 9)
- ZC3H6 (zinc finger CCCH-type containing 6)
- PLEKHN1 (pleckstrin homology domain containing N1)
- PER2 (period circadian regulator 2)
- RAD51C (RAD51 paralog C)
- PRXL2C (peroxiredoxin like 2C)
- CBLC (Cbl proto-oncogene C)
- MAGEE1 (MAGE family member E1)
- HIF1A (hypoxia inducible factor 1 subunit alpha)
- RHOA (ras homolog family member A)
- UBQLN2 (ubiquilin 2)
- SYDE1 (synapse defective Rho GTPase activating protein 1)
- POLE4 (DNA polymerase epsilon 4, accessory subunit)
- SPC24 (SPC24 component of NDC80 kinetochore complex)
- CELSR2 (cadherin EGF LAG seven-pass G-type receptor 2)
- VEZF1 (vascular endothelial zinc finger 1)
- HMGXB3 (HMG-box containing 3)
- PSME2 (proteasome activator subunit 2)
- PHETA1 (PH domain containing endocytic trafficking adaptor 1)
- JARID2 (jumonji and AT-rich interaction domain containing 2)
- PPP1R2B (PPP1R2 family member B)
- AMMECR1 (AMMECR nuclear protein 1)
- KDM3A (lysine demethylase 3A)
- FXR1 (FMR1 autosomal homolog 1)
- TAF9B (TATA-box binding protein associated factor 9b)
- H3C1 (H3 clustered histone 1)
- ZNRF1 (zinc and ring finger 1)
- CCDC34 (coiled-coil domain containing 34)
- CIAO2B (cytosolic iron-sulfur assembly component 2B)
- ARPP19 (cAMP regulated phosphoprotein 19)
- DCK (deoxycytidine kinase)
- SYN1 (synapsin I)
- RPL30 (ribosomal protein L30)

Down-regulated or lower (147):
- AASS (aminoadipate-semialdehyde synthase)
- ABHD3 (abhydrolase domain containing 3, phospholipase)
- ACAP3 (ArfGAP with coiled-coil, ankyrin repeat and PH domains 3)
- AGPAT4 (1-acylglycerol-3-phosphate O-acyltransferase 4)
- ALS2CL (ALS2 C-terminal like)
- ANAPC11 (anaphase promoting complex subunit 11)
- APOE (apolipoprotein E)
- AREG (amphiregulin)
- ARFGEF3 (ARFGEF family member 3)
- ARL14EPL (ARF like GTPase 14 effector protein like)
- ATP9A (ATPase phospholipid transporting 9A)
- B3GNT2 (UDP-GlcNAc:betaGal beta-1,3-N-acetylglucosaminyltransferase 2)
- B4GALT2 (beta-1,4-galactosyltransferase 2)
- BAHCC1 (BAH domain and coiled-coil containing 1)
- BBS9 (Bardet-Biedl syndrome 9)
- BLOC1S3 (biogenesis of lysosomal organelles complex 1 subunit 3)
- BLOC1S5 (biogenesis of lysosomal organelles complex 1 subunit 5)
- CAPZB (capping actin protein of muscle Z-line subunit beta)
- CEP85L (centrosomal protein 85L)
- CFAP410 (cilia and flagella associated protein 410)
- COL7A1 (collagen type VII alpha 1 chain)
- CREG1 (cellular repressor of E1A stimulated genes 1)
- CTSB (cathepsin B)
- CYP2S1 (cytochrome P450 family 2 subfamily S member 1)
- DAP (death associated protein)
- DEF8 (differentially expressed in FDCP 8 homolog)
- DENND4A (DENN domain containing 4A)
- DEPTOR (DEP domain containing MTOR interacting protein)
- DNAH12 (dynein axonemal heavy chain 12)
- DNAJB9 (DnaJ heat shock protein family (Hsp40) member B9)
- DUS2 (dihydrouridine synthase 2)
- EHD3 (EH domain containing 3)
- ELMO1 (engulfment and cell motility 1)
- EVA1C (eva-1 homolog C)
- FAM110C (family with sequence similarity 110 member C)
- FGA (fibrinogen alpha chain)
- FGF19 (fibroblast growth factor 19)
- FHIT (fragile histidine triad diadenosine triphosphatase)
- FN1 (fibronectin 1)
- GABARAPL1 (GABA type A receptor associated protein like 1)
- GJC1 (gap junction protein gamma 1)
- H1-0 (H1.0 linker histone)
- HBA1 (hemoglobin subunit alpha 1)
- HERPUD1 (homocysteine inducible ER protein with ubiquitin like domain 1)
- HEXIM2 (HEXIM P-TEFb complex subunit 2)
- HGFAC (HGF activator)
- HMGN4 (high mobility group nucleosomal binding domain 4)
- HRH1 (histamine receptor H1)
- HSPA8 (heat shock protein family A (Hsp70) member 8)
- IFITM3 (interferon induced transmembrane protein 3)
- IL10RB (interleukin 10 receptor subunit beta)
- IL13RA1 (interleukin 13 receptor subunit alpha 1)
- IRF9 (interferon regulatory factor 9)
- ISL2 (ISL LIM homeobox 2)
- ITGA7 (integrin subunit alpha 7)
- ITM2B (integral membrane protein 2B)
- ITPKB (inositol-trisphosphate 3-kinase B)
- KANK3 (KN motif and ankyrin repeat domains 3)
- KCNK1 (potassium two pore domain channel subfamily K member 1)
- KDF1 (keratinocyte differentiation factor 1)
- KIAA1210 (KIAA1210)
- LAMC3 (laminin subunit gamma 3)
- LCOR (ligand dependent nuclear receptor corepressor)
- LRP10 (LDL receptor related protein 10)
- MBLAC2 (metallo-beta-lactamase domain containing 2)
- MSANTD4 (Myb/SANT DNA binding domain containing 4 with coiled-coils)
- MT1X (metallothionein 1X)
- MYORG (myogenesis regulating glycosidase)
- NBR1 (NBR1 autophagy cargo receptor)
- NCKAP5L (NCK associated protein 5 like)
- NCOA4 (nuclear receptor coactivator 4)
- NDUFA11 (NADH:ubiquinone oxidoreductase subunit A11)
- NMRK1 (nicotinamide riboside kinase 1)
- NRP1 (neuropilin 1)
- PAQR4 (progestin and adipoQ receptor family member 4)
- PCBD1 (pterin-4 alpha-carbinolamine dehydratase 1)
- PCBD2 (pterin-4 alpha-carbinolamine dehydratase 2)
- PCLO (piccolo presynaptic cytomatrix protein)
- PCSK5 (proprotein convertase subtilisin/kexin type 5)
- PICK1 (protein interacting with PRKCA 1)
- PIP (prolactin induced protein)
- PLEKHA3 (pleckstrin homology domain containing A3)
- PLEKHA4 (pleckstrin homology domain containing A4)
- PLK4 (polo like kinase 4)
- POFUT3 (protein O-fucosyltransferase 3)
- PRDM16 (PR/SET domain 16)
- PTPDC1 (protein tyrosine phosphatase domain containing 1)
- PTTG1IP (PTTG1 interacting protein)
- PYGM (glycogen phosphorylase, muscle associated)
- RAB8B (RAB8B, member RAS oncogene family)
- RABAC1 (Rab acceptor 1)
- RAP1B (RAP1B, member of RAS oncogene family)
- RETREG1 (reticulophagy regulator 1)
- RGN (regucalcin)
- RGPD2 (RANBP2 like and GRIP domain containing 2)
- RHOD (ras homolog family member D)
- RNF4 (ring finger protein 4)
- RP9 (RP9 pre-mRNA splicing factor)
- RPL36A (ribosomal protein L36a)
- RTN2 (reticulon 2)
- RWDD4 (RWD domain containing 4)
- SAMD8 (sterile alpha motif domain containing 8)
- SDR16C5 (short chain dehydrogenase/reductase family 16C member 5)
- SEC61B (SEC61 translocon subunit beta)
- SELENOK (selenoprotein K)
- SEMA3A (semaphorin 3A)
- SEPHS2 (selenophosphate synthetase 2)
- SGCE (sarcoglycan epsilon)
- SH2B2 (SH2B adaptor protein 2)
- SLC25A23 (solute carrier family 25 member 23)
- SLC25A37 (solute carrier family 25 member 37)
- SLC39A3 (solute carrier family 39 member 3)
- SLC39A7 (solute carrier family 39 member 7)
- SLC39A8 (solute carrier family 39 member 8)
- SLC49A4 (solute carrier family 49 member 4)
- SLC67A1 (solute carrier family 67 member 1)
- SLC71A2 (solute carrier family 71 member 2)
- SOD1 (superoxide dismutase 1)
- SPPL2B (signal peptide peptidase like 2B)
- STRIP2 (striatin interacting protein 2)
- STX1A (syntaxin 1A)
- TEN1 (TEN1 subunit of CST complex)
- TICAM2 (TIR domain containing adaptor molecule 2)
- TIMM22 (translocase of inner mitochondrial membrane 22)
- TMEM184A (transmembrane protein 184A)
- TMEM219 (transmembrane protein 219)
- TMEM59 (transmembrane protein 59)
- TMEM64 (transmembrane protein 64)
- UCHL5 (ubiquitin C-terminal hydrolase L5)
- VAPA (VAMP associated protein A)
- VGF (VGF nerve growth factor inducible)
- VSIR (V-set immunoregulatory receptor)
- ZBTB38 (zinc finger and BTB domain containing 38)
- ZBTB43 (zinc finger and BTB domain containing 43)
- ZBTB49 (zinc finger and BTB domain containing 49)
- ZBTB5 (zinc finger and BTB domain containing 5)
- ZBTB6 (zinc finger and BTB domain containing 6)
- ZCCHC24 (zinc finger CCHC-type containing 24)
- ZDHHC18 (zDHHC palmitoyltransferase 18)
- ZFPM1 (zinc finger protein, FOG family member 1)
- ZMYM5 (zinc finger MYM-type containing 5)
- ZNF184 (zinc finger protein 184)
- ZNF484 (zinc finger protein 484)
- ZNF652 (zinc finger protein 652)
- ZNF776 (zinc finger protein 776)
- ZSWIM7 (zinc finger SWIM-type containing 7)
- ZSWIM9 (zinc finger SWIM-type containing 9)

Gene list: Fluorescein
